Gene list: Hipk2 OE mouse GSE2869 sample 1294
Species: Mus musculus
Database: Enrichr library Gene Perturbations from GEO
Study: GSE2869
Set type: genes differentially expressed after knockdown, knockout, mutation or overexpression of the named gene
Resource: http://www.ncbi.nlm.nih.gov/geo/

Up-regulated or higher (206):
1110006E14RIK 9630010G10Rik Acta2 Actb Actc1 Actg1 Akr1a1 Amph Ankrd24 Ap2m1 Arl2bp Arl3 Atp10d Atp2b1 Atp6v0c Atp6v1g1 Atrnl1 B130021B11Rik B230214O09Rik B930025B16Rik Basp1 BC005537 BC023969 BC031181 Bex1
Cbfb Cbx3 Cct2 Cd200 Cd24a Cdhr1 Cdk5rap1 Cdkn1c Chd4 Clasp2 Cmip Cs Csnk1g1 Dctn1 Ddx17 Degs1 Dis3 Dnajc7 Dner Dync1h1 Eef1a1 Efhd2 Eif2s3x Elovl5 Epas1
Epb41l3 Eprs1 Erdr1x F2r Fabp7 Fam171b Fdx1 Fem1c Fhl1 Fkbp1a Frmd4a Fus G3bp2 Gfra3 Gm10709 Gm13430 GM19558 GM20120 GM3601 Gm4076 Gm6788 Gm8225 Gtpbp2 H19 Higd1a
Hmx1 Hnrnpa0 Hspa8 Hspd1 Hycc1 Id4 Igf1 Inhca Kif5c Klf7 Kxd1 Lamp1 Larp4b Lgalsl LOC100503721 Man2c1 Meg3 Mest Mfhas1 Morf4l1 Morf4l1-ps1 Mtmr6 Mtmr7 Myh3 Myh8
Myom2 Ndufa8 Ndufv3 Nisch Nrep Nrp1 Obi1 Olfm1 Pank3 Pcnp Pcolce2 Pebp1 Pfdn6 Pgrmc1 Phldb2 Plagl1 Plcxd2 Plod2 Pls3 Polr2m Postn Pou4f1 Ppib Ppp1r1c Prdx2
Prkd3 Prpf19 Prph Ptgds Ptn Ptpn3 Pus7 Rbbp7 Rbms3 Rc3h1 Rheb Rhoq Rnf145 Rpl13a Rpl14 Rpl15 Rpl17 Rpl34 Rpl38 Rplp2 Rpn1 Rps11 Rps16-ps2 Rps18-ps6 Rps2
Rps23 Rps28 Rps6-ps4 Rps7 Rtca Rtn1 Rtn4 Samd14 Saraf Sdha Sema4c Septin7 Sestd1 Smad1 Smarcd2 Smdt1 Smim15 Snap47 Snhg5 Snx17 Sptan1 Sptbn1 Sptssa Srp54a Srrm1
Srrm2 Stmn2 Stmn4 Syt11 Syt14 Tacc2 Tcp1 Tgfbr3 Thumpd1 Tkt Tma7 Tmed2 Tmsb4x Tmtc4 Tmx1 Tnnc2 Tnnt1 Tprg1l Trf Tsc22d1 Tuba1a Tuba1b Tubb2a Tubb2b U2af1
Usp12 Vcp Vdac1 Xist Zfp532 Zfp760

Down-regulated or lower (394):
1110018F16Rik, 1110038B12Rik, 1110059G10Rik, 2310022B05Rik, 6820431F20Rik, A930035D04Rik, Abca8a, Abhd14a, Acaa1b, Actr10, Actr6, Adamts20, Adgrl2, Aggf1, Ahsa2, Aldh1a1, Aldh1a7, Alg2, Anapc13, Anapc4, Ank3, Ap3d1, Apcdd1, Apex1, Arfip1,
Arl6ip4, Arln, Asic1, Atp1a1, Atp1a2, Atp5me, Atp5mk, Atp5pb, Atp5pf, Atp6v1d, B230219D22Rik, B3galnt1, B3glct, Bach1, Bag1, BC052040, Bex3, Bivm, Bloc1s5, Cacna2d2, Cacybp, Cadps, Cadps2, Calm2, Ccz1,
Cep19, Cetn3, Cfdp1, Chchd4, Chgb, Chmp4b, Chmp5, Chsy1, Ckb, Cldn34c1, Clip3, Clmp, Cndp2, Col1a2, Col3a1, Cop1, Cops9, Coq2, Coq7, Corin, Cox7a2, Cox7a2l, Cript, Cthrc1, Ctnnd2,
Ctsd, Ctss, Ctu2, Ctxn1, Cuedc2, Cyb5a, Dbp, Dctn3, Ddx1, Dek, Dhx30, Dap3, Dnajc9, Dsel, Dstn, Dusp26, Dync1i2, Dync1li2, Eef1b2, Egr2, Ei24, Eid1, Eid2, Eif1b, Eif3c,
Eif3g, Eloc, Elp1, Emc2, Emc3, Ephb1, Etfb, Exosc9, Fabp5, Faim, Fam32a, Fam3c, Fam98b, Fau, Fh1, Fkbp3, Flot2, Fnta, Fth1, Fubp3, Ggh, Gkap1, Glod4, Glrx5, Gm10269,
Gm11847, Gm14419, Gm2897, Gm3150, Gm8203, Gm9790, Gpbp1, Gpi1, Gpr37, Gpsm2, Gpx1, Gpx4, Grina, Gstm5, Gstp1, Gtf2e2, Gyg1, H2ac25, H2az1, Hba-a2, Hey2, Hmgn3, Hnrnpa3, Hprt1, Hsdl2,
Idh3b, Ift74, Igf2bp2, Itgb8, Itm2a, Itm2c, Itpa, Itpripl2, Jakmip1, Jpt1, Kcnj11, Kctd6, Kifap3, Kiz, Klhdc3, Kpna2, Krt10, Lamtor5, Ldha, Leo1, Lmo2, LOC100044627, LOC100045848, LOC100045866, LOC100504949,
LOC630855, Lrp11, Lrrn3, Lsm3, Lum, Lxn, Fez1, Magohb, Map1lc3a, Mcts1, Meis2, Mex3b, Mfap1a, Mfsd6, Mgst1, Mid1, Mid1ip1, Mien1, Mis18a, Mmadhc, Mmd, Mmd2, Mob4, Mocs2, Mrpl11,
Mrps14, Mrps18c, Mtch1, Myl6, Naca, Nae1, Ndrg2, Ndufa12, Ndufa13, Ndufa2, Ndufa3, Ndufa5, Ndufa9, Ndufb3, Ndufb7, Ndufv2, Nefm, Neurod1, Nipsnap1, Nipsnap3b, Nme2, Npm1, Nptn, Nr2f1, Nsfl1c,
Nsg2, Nudc, Nudt16l1, Oat, Onecut2, Ormdl1, Paics, Pam16, Pcna, Pdcd5, Pde3b, Pdgfc, Pdhb, Pfdn4, Pgam1, Phf5a, Phgdh, Pik3r4, Pin4, Plekhb1, Plp1, Polr2b, Polr2g, Pomp, Ppia,
Ppm1g, Ppp1r17, Ppp2r1b, Pqbp1, Prdx5, Mbp, Prr13, Prrc2c, Prss12, Psat1, Psenen, Psmb5, Psmd6, Pttg1, Rab11a, Rab15, Rab33b, Rack1, Rap1b, Rbmxl1, Rdh10, Rdx, Reck, Rhno1, Rnf115,
Rnf157, Rnf8, Rpl14-ps1, Rpl17-ps10, Rpl19, Rpl21, Rpl22, Rpl22l1, Rpl24, Rpl26, Rpl27, Rpl27a, Rpl31, Rpl31-ps17, Rpl35, Rpl35a, Rpl36a, Rpl37a, Rpl37rt, Rpl4, Rpl41, Rpl7, Rplp0, Rps10, Rps12,
Rps21, Rps26, Rps27rt, Rps3, Rps5, Rps6, Rps6ka3, Rps9, Rpsa, Rxrb, Sarnp, Sdf2, Sdhaf4, Sec11a, Selenop, Sema4f, Serf2, Sfr1, Shisa4, Sin3b, Skp1, Slc25a1, Slc25a46, Slc30a9, Snord47,
Snrnp27, Snrpd2, Snrpe, Snx16, Snx6, Socs3, Sos2, Sox2, Spata13, Spcs2, Ssrp1, St6gal1, Stx2, Stx7, Sub1, Sumo2, Tab3, Taf9-ps, Tafa2, Tbca, Tbcd, Tceal8, Tceal9, Me1, Timm17b,
Timm23, Tmem126a, Tmem128, Tmem165, Tmem178, Tmem18, Tmem223, Tmem237, Tmem64, Tmem68, Tns3, Tpi1, Trappc10, Trappc2l, Trappc6b, Trim17, Tspan13, Tspan3, Tusc3, Tvp23b, Ube2e1, Ube2e3, Ube2v1, Uchl1, Ugdh,
Upf3a, Upf3b, Usp39, Vamp4, Vdac2, Vdac3, Vps26a, Vti1b, Wdr3, Wdr82, Ybx3, Yeats4, Ywhah, Ywhaq, Zfp326, Zfp932, Zfp946, Zic1, Zscan21
